Organism: Homo sapiens
Source: Enrichr library LINCS L1000 Chem Pert Consensus Sigs
Set type: genes differentially expressed after treatment with a drug or compound
Resource: https://maayanlab.cloud/sigcom-lincs/#/Download

Up-regulated or higher (246):
CDC6 ALDH7A1 ERBB2 CXCL14 CSRP1 CPVL ZMAT3 COL3A1 SLC26A3 WSB2 CCNE2 PLOD2 RUSC1 GNA14 FADS1 IDH1 CDKN1A MLLT11 SERPINE2 BAG3 SOCS2 PCNA DVL3 PVALB RAB27A
HMGCR FGFR4 KLF13 CDC42 CKB UCP2 SCD FASN GLO1 LGALS3BP PIP LAMP3 NME4 ISG15 S100A2 RGS5 CXCL8 COCH HACD1 IFIT1 MCM6 AK4 FAR2 RHOB PTRH2
ADA2 LSS PMM2 OXCT1 POSTN MTMR1 PRDX3 KRT20 DHCR24 DBI TMEM135 ALDOC AKAP12 CYP51A1 NEFH DNTT PDE4B INSIG1 EXPH5 SV2A UNG JAG1 FHL1 IGF2BP3 GBP1
DHCR7 ZWINT TYMS PNMA2 CCNA1 PNKP RFC4 MBOAT7 EDN1 IDI1 ADGRE5 MLF1 ACTN1 SC5D DTL SPP1 CAPG LAP3 CST3 FNBP1 PSMB8 TGFA FABP7 TNFSF10 ACSF2
MOAP1 G6PD CLCA2 CRYBG1 S100A10 SQLE PFKP ACSL3 SIK1 GADD45A RCAN1 TSPYL4 FBXL12 PLK2 PRSS23 GNAI1 HERC5 EFNB2 B4GAT1 NCK1 BAMBI ANXA1 NPC2 SPEN RTN3
TADA3 PLAAT4 CLIP3 CHST2 NACC2 PRNP FEN1 PGAM1 ACAT2 RBCK1 SCPEP1 TUBB2A ARID5B ARHGAP29 CENPU CASP7 ACAA1 DENND5A GINS1 ACD IFI6 SPATS2L IGSF3 FERMT2 SLC4A4
PRKCH EFR3A DKK1 MCM10 MACF1 FSD1 RFC5 SORBS3 LMO4 TMEM97 CSRP2 FANCI HDDC2 PCLAF QDPR TCEAL9 DHFR KRT6A KBTBD11 SORBS1 INTS3 ACAT1 MCM2 ABLIM1 ITM2A
SFN EAPP SPARC ACTA2 USP18 KCTD12 NSDHL RGS2 RPA2 PCCB ATP6V0E2 GSTM3 PALLD ARHGEF3 ZNF395 MYOF SLC2A6 MCAM NDRG3 MMP12 ALDH1A1 MCM5 ZBED2 MSMO1 PCP4
ABCB6 WWTR1 TNFAIP3 MYB IDH2 DPYSL2 ZNF512B SERHL2 CBR3 CLIC3 HSPA6 SMCO4 GINS2 BDH1 TRIP6 HMGCS1 BLNK DPYSL3 TAP1 SERPINH1 TSPAN8 SLC37A4 AKR1C3 TES FZD4
SKP2 TCTA ALDH3A1 NPEPL1 EIF5A ALOX15B FDPS KCNJ16 NMI S100A7 PPFIA4 RFC2 PON2 NCKAP1 AKR1B10 SNX10 CLTC COL5A2 UBR7 CCND2 RPS4Y1

Down-regulated or lower (244):
ABCA8, ACTB, ADAM10, ADAT1, ADGRG2, ADH1B, ADIRF, AIM2, AMMECR1, ANO1, AOPEP, ARFGEF1, ARFIP1, ARID1A, ARIH1, ARL6IP1, ASCL1, ASPA, ASPM, ASS1, ASXL2, ATP5ME, ATP8B1, AURKA, BEX3,
BMI1, CA2, CAMK2N1, CAMP, CARMIL1, CCNB1, CD37, CD40, CDC20, CDCA3, CDKN3, CDO1, CEACAM6, CEBPB, CENPE, CENPF, CFD, CGA, CHAC1, CKAP2, CLDN7, CLEC3B, CLEC5A, COL2A1, COL6A2,
COX17, COX7C, CRABP1, CRISP3, CSNK1A1, CXCL12, CXCL5, CYBA, CYP2C8, DCPH1, DDX21, DDX52, DENND1B, DLGAP5, DMAC2L, DNAJA3, DUSP11, DYNLT3, E2F5, ECPAS, EEF1A2, ELANE, ELOB, EMP1, ESR1,
FABP4, FECH, FNDC3A, FOXG1, GABRP, GFRA1, GMDS, GOLT1B, GPER1, GRB14, GREB1, GSE1, GSPT1, GTF2I, GULP1, HEY1, HMG20B, HMGA1, HMMR, HSD17B11, ID1, IGFBP1, IGFBP5, INSM1, IPO13,
IRS1, ISYNA1, KDM7A, KIF14, KIF20A, KRT23, LAPTM4A, LAPTM4B, LCMT1, LDB2, LHFPL2, LMAN1, LOX, LPL, LTBP1, MAGEA3, MAPKAPK2, MAST4, MEIS2, MFAP3L, MID1, MMP19, MMP9, MOCOS, MOXD1,
MRPS28, MUC5B, MYBL1, MYCBP, NAA50, NCOA3, NDN, NDP, NDUFS6, NEK2, NELL2, NOTCH1, NOTCH2NLA, NPIPB3, NPY1R, NRGN, NRP1, OAZ1, OLFM4, OPHN1, OS9, OSBPL3, P4HTM, PAPOLG, PCSK1,
PDE2A, PDZRN3, PENK, PLEKHA5, PLK1, PPBP, PPP1R15A, PPP2R3C, PRKDC, PRR11, PSCA, PSME4, PTCH1, PTTG1IP, PXDN, QKI, RBM26, RBM6, RBP1, RGS13, RNASE1, RPS26, RREB1, RTN1, RUFY2,
RUVBL1, S100A12, S100P, SCG5, SCGB1A1, SCGB1D2, SCGB2A1, SCGB2A2, SEC61B, SEC62, SELENBP1, SERPINA3, SERPINA5, SERPINB2, SERPINB3, SETBP1, SFRP1, SHROOM2, SKAP2, SLC19A2, SLC39A8, SLC75A1, SLCO3A1, SLIT2, SLPI,
SNAI2, SNX7, SP2, SRGN, STAU2, STEAP3, STX18, SVEP1, TAX1BP1, TCN1, TENT4A, TERF1, TFAP2C, TFF1, TFF3, TFPI2, TGFBI, TGFBR3, THBS1, TIMP3, TMEFF1, TMEM33, TMSB15A, TMT1A, TP53BP2,
TSFM, TXNIP, U2AF1, UBE2D3, UBE2E3, UFM1, UPK1B, UXT, VAMP8, WASHC5, WSB1, XPO7, YIPF3, YIPF6, ZBTB20, ZHX2, ZMIZ1, ZNF331, ZNF721

Set: BD-1008
